Set: Following Depletion Loxl2 Esophgeal GSE135510 1
Species: Homo sapiens
Database: Enrichr library RNAseq Automatic GEO Signatures Human
Study: GSE135510
Set type: genes differentially expressed between conditions of a GEO RNA-seq study

Up-regulated or higher (250):
SPSB4, NPTX2, ARHGEF6, FGFRL1, TBX18, RAB39B, CMTM3, PAX2, UBR7, PRR14, ARL10, SALL3, BEND4, MTCO1P40, SPAG16, BEX4, DNAH14, DACH1, AMOT, PLCB1, PRDX2, GALNT16, SDK2, WSCD1, FOXG1,
SPIN3, BSN, ADAMTS19, EPB41L2, FKBP10, LINGO1, CLEC4F, BEX2, SCML1, ARMCX6, LRRK2, CYP2R1, ZFHX4, HOXD13, PRPS1, CKMT1B, ARHGAP44, CARMIL2, IL17RB, FLNC, GYG2, FSTL1, ABCC8, ZNF280B, LRP3,
AP1S2, POU4F1, TUBBP5, COCH, PPP1R16B, GPRASP2, VASH1, HDX, TCEANC2, NALF2, IGDCC3, SMARCA2, ZNF585A, CAND2, JAM3, FAM219A, ATP8A1, IRS4, BRSK2, HMX1, CFL2, DEAF1, LEF1, FLT4, EEF1A2,
ZNF711, C1orf115, TMEM47, TUSC3, ZWINT, NKX2-2, CHST8, PKIA, P3H3, COLEC12, GFOD3P, VIM, EBF3, CDH2, GFRA1, CA8, NEO1, FANCD2, LINC02693, ZNF134, PCDH10, HAND1, HLTF, SPIN4, PNMA8A,
SCN5A, NPAS1, DIRAS1, RANBP17, MCM10, TCF19, ANO5, DBNDD2, SH3BGRL, CACNA1H, TUB, FHL1, CYBA, NPTX1, C8orf88, GIPC3, SORCS1, UCHL1, ASXL3, ANKRD19P, SOX8, SV2A, REEP2, QPCT, ITGA7,
FBXL21P, CAMK2B, ENHO, CDHR1, SYPL2, ENPP4, ZNF444, MPP1, SMIM10, NKX3-2, PNMA6A, LRCH2, RAC3, TMX4, NID2, NCAM1, FBN1, EPB41L3, RNF157, TMEM200C, SATB1, ADAM11, FAM171A1, VCAN, MRI1,
GLA, GSTM2, RADX, GGT7, SLC4A4, MYO3A, NAP1L3, SEPTIN6, MICU3, SLIT2, MAGED1, RFLNB, ELOVL2, EBF4, ZSCAN18, MYEF2, RNF150, E2F2, EPHA3, CELF2, APBB1, LRIF1, DIAPH3, NID1, RPSAP53,
IRF8, ZNF529, CKB, SMOC1, KIF1A, HS6ST2, KHDRBS3, CHRNA7, LIN28B, COL6A2, TRIM24, RPS2P46, ACVR2B, GPC4, RAB9B, ALKAL1, PLS3, GUCY1B1, SLITRK5, ACTN2, HEY1, RP6-24A23.6, NCR3LG1, HOXB9, SALL2,
BRSK1, GASK1A, FBN2, ADGRB1, BARHL2, TMEM59L, FMN2, ERICH5, PALD1, RBM11, PTPRD, SMARCA1, ARMCX3, CALCB, DPYSL4, SPART, EXO1, MAN1A1, SULT4A1, HMGB2, SLC7A3, GSTM4, GPR50, BEX5, CAMK1,
FLI1, DHFR, DNM1P47, EMX2, DZIP1, DOCK3, PLCXD1, ZNF703, UNCX, ZNF423, KIAA0408, MAGI1, PNMA2, PKN3, PABPC4L, MYH10, ABCA3, NUDT10, ULK4P3, PLTP, TTC28, SFMBT2, ENTREP2, EMB, CCNG1

Down-regulated or lower (250):
AMDHD1, CDCP1, SCNN1A, CPNE7, TPRG1, ATP2C2, DUSP14, NECTIN1, MEAK7, AGRN, PITX1, TOR4A, UNC13D, FZD10, BCL9L, PSMD5, THNSL2, JADE2, TRIOBP, MAGEA9B, RYR1, LY6D, TMEM123, TPBG, SPSB1,
WNT4, CTSB, DLG1, GLDC, DRAM1, CBLC, BICDL1, GJB2, ESRP1, EHD2, TPST2, IER5L, PLEKHH3, PPP2CB, IRX2-DT, TSKU, RIN2, RAB38, JUNB, SYT7, LINC03040, MCTP2, FOXN1, ITGA6, PLPP2,
SOX7, SLC52A1, CD46, CDC50B, CUX1, PTHLH, NIBAN2, DTX3L, MAOA, ID1, ARPC1B, MTCO3P22, RAB7B, FAM157A, RAPGEFL1, TMEM184A, APOL6, OPLAH, MLH3, MFSD2A, SEMA4B, MDFI, TPD52L1, MAGEA3, NFKBIA,
SERPINB13, CLCA2, LAD1, EPM2AIP1, RPS6KA1, CCNYL1, NIPAL4, FBXO32, TFAP2C, UGT1A6, ARHGEF19, KRT5, FTL, GPX2, ANXA1, HR, ITGB4, DHRS3, C1S, EVPL, SERPINB5, CTSC, GJB6, DLX3, ILDR1,
IER3, RXRA, SYBU, TNFAIP2, SERPINB3, S100A14, C2CD2, TEF, WNT10A, TAX1BP3, TMC4, SYNM, LMNA, C1RL, PLP2, KRT80, THBD, TRIB1, NTN4, KLK10, BASP1, RBM47, PLEKHF2, ZBTB7B, TP63,
OSMR, CAB39, PKP3, UGDH, SHC1, NR1H2, EPN3, ASS1, SNAI2, EVA1C, S100A16, PARP14, PSMB9, F11R, CORO2A, ZNRF2, XDH, BCL3, SDC1, SH3TC1, GPCPD1, SHFL, SP140L, ACKR3, ELL2,
MBP, MAPK6, FOSL2, TMEM52B, AP1M2, MST1R, IRF2, BDKRB2, LTBR, SYTL1, ADGRG1, B3GNT5, EEIG1, C6orf132, PHLDA1, CTSZ, BDH1, EPAS1, MAPK13, ABCC2, SQSTM1, KLF5, RP11-404P21.8, FERMT1, ESR1,
MBOAT1, MAL2, PARP12, NQO1, TOX2, PIP5KL1, CDH3, SLC25A43, KIAA0040, KRTCAP3, SH3BP1, KRT7, MTATP6P1, NHERF1, IL20RA, FRK, TGIF1, RGPD1, RARG, FXYD3, CDC42EP4, BICDL2, KDF1, IGFBP7, ITPKC,
STOM, IGFBP4, PSD4, SLC16A5, SH3BP4, FAM111A, CCNJL, LOXL2, PRNP, ALDH2, RUNX1, LITAF, TAOK3, BOK, SLC7A8, MYD88, CYP2S1, FABP5P7, EPCAM, SLC35F6, AGFG1, IGFBP6, MYO1B, GRHL2, CSTA,
RPH3AL, ITGA3, P4HTM, RNASE10, EGLN2, LRATD2, KLF7, EFNB1, FADD, NABP1, CD44, DDX43, CTC-518B2.8, GALNT3, CPNE1, RUNX2, NBPF26, FAT2, FBXO2, WNT5A, HES2, RAP2B, ETV6, CRYBG1, IRF1
